SRSF7 (DataSet_02_133)
Homo sapiens, KnockTF

Method: differential expression after knockdown or knockout of a transcription factor or cofactor; direction is not given

Most changed genes, in the source's order (500):
MIA, DOCK5, TBC1D3C, MYO1H, GRIN1, PGBD3, ITGAL, DUOX1, GPR179, MYO1A, SLC5A2, FBN3, ELFN2, PDE4D, GRIA2, ADAMTS13, GRAMD2A, LIMCH1, ERMN, ADAMTS10, PCDH12, ANK2, SYN2, ARHGEF33, ATP10D,
CAMK2A, LRIG3, SLFN13, EXTL1, SCNN1D, LSAMP, MGC16275, TBC1D26, CHST5, BDH1, VCAN, GHRL, NCAM1, KCNE1, DNAI1, DDX43, DPYSL3, FMN1, IL33, GGT5, CHRM3, PSD3, RSAD2, MCF2L, CPA4,
CC2D2B, LDHD, TEK, MASP1, SLC5A12, PPP2R2B, LOC100240735, CITED4, SLC4A3, SH3BP4, MSI1, ZNF483, LCTL, FNTB, NAPSB, TMEM125, PLEKHB1, RSPH4A, TPO, DPYS, DISP1, PDE1C, NIBAN3, TLR1, CKAP4,
NSG2, UGT2B7, CYP2E1, HOXC4, MMP9, H3C6, TEKT2, RASL10B, TLN2, PHF21B, KLF12, PIK3R5, XDH, WDR64, HTRA3, CES4A, SNX31, SYN3, TNFRSF25, KIF4B, SERPINB8, FSTL4, PDGFRB, ABTB2, JSRP1,
NKAIN1, COL5A1, SPARCL1, GPR156, RNASE6, CNN3, TSPAN8, FRAS1, FAM177B, ZFP2, GATA5, COL9A1, H2AC12, FAM86B2, MGLL, RIPOR2, IQSEC3, DAGLA, SERPINE2, STAT4, ZMYND15, NTN5, ANKRD31, MCTP1, LYNX1,
KIRREL1, KCNH8, GPR20, DACH1, CT47B1, LY96, IL11, LTBP2, MYCBPAP, MYRIP, HSPB7, ATAD3C, SYNE2, TRIM29, FANK1, GABRR2, ATP13A4, RAP1GAP2, XCL1, DPYSL4, SH3RF2, KLHL10, CXCL10, BRSK2, CRISPLD2,
ABCC11, TMEM163, GEM, CFAP65, LOC100129138, SERPINF2, ACSBG2, PKD2, TIPE2, ZBTB20, CCL27, INMT-MINDY4, C1orf54, MT1H, CLCN4, SCNN1A, NEDD9, TSHZ3, SOX15, PTPRE, MYH11, DSC1, MMP13, DUOXA1, SUSD4,
SPOCK1, AKNAD1, F2RL1, TTC39C, CSPG4, SLC35F3, COL4A6, LENG9, EML5, GUCY1B2, ZNF793, SNORA22, KLF8, MOGAT3, LYPD5, NKX3-1, KCNJ4, CNGA1, HSPA12A, SYNPO, CES1P1, GGNBP1, COL6A4P1, ARHGEF10L, GBP1,
PROX1, MAGEA10, TRERF1, CLVS2, DUSP2, ADCY1, XKR6, PDE6G, ZNF829, EGFL6, SERPINB10, EFEMP1, LSP1, CBLN3, TMPRSS11B, ABCA10, TMEM170B, C1QTNF12, NCR3, FAM53A, MASP2, NPC1L1, POLN, SYCP3, NMB,
CAV1, ZNF516, SLC16A6, DNAH6, CD274, FMO5, MOBP, COL28A1, DOCK10, ADCY9, PLXNA2, GLI1, LRIG1, HESX1, SRGAP3, AKAP3, SPEF2, SSPOP, CEP170P1, TGM1, DRD4, RPS6KA2, ABLIM1, ENDOU, CLIP4,
CHRNA2, LDB3, LBP, CYP27A1, SCN7A, CDK15, CYP1A1, PSD2, DCDC2, SLC5A10, SLC25A34, AIM2, SLC18A2, SYNPO2L, TUB, CDYL2, SGSM1, RIMKLA, CATSPERE, UNC5C, SRPK3, THSD4, ZNF470, ATL1, TOX,
SLCO6A1, RPPH1, TUBB1, TMEM37, GAL3ST1, H1-6, PLCL2, DNALI1, TRPV3, TMEM200B, CRB3, OR2AK2, NPAS1, CD101, CRB2, GSTA2, PRR7, CES5A, ZNF682, LY6G5C, KLHDC1, ZNF540, TSPAN6, FGR, RGS18,
HTR1D, STRC, DCN, ALDH3A2, ATP8A1, SYS1-DBNDD2, SIGLEC10, FSIP1, COLQ, SRSF7, CAPN3, GRIK5, DNAJA4, TRAF3IP3, CEACAM1, NLGN4X, SERPING1, SLC30A2, FREM1, USP50, H1-0, SULT1C4, MFAP3L, C17orf107, LOC100288123,
LOC257396, TMEM92, ADORA2A, ITGAM, C5AR1, JAG1, ARL4D, SP5, HSD17B14, PDF, TAC1, MACROH2A2, CCNP, DMKN, RSPH10B2, SDR9C7, LOC400794, LOC100294362, PJVK, LRRC43, RNASE10, SCN5A, LMCD1, TSNAXIP1, KCNMB4,
OR4F21, RNF32, ZNHIT2, GATM, DMGDH, RPA4, TMEM88, SLC4A8, VRTN, ZBTB8A, CD7, TMEM207, H2AC16, DPEP2, OMP, SP140, RPH3A, UACA, PRSS30P, AIFM3, DUSP8, AKR7L, LRP2, DHH, PDLIM3,
KLKB1, SAMD9L, OR6A2, LY86-AS1, LOC645434, LST1, HSPB6, ERC2, ZFR2, SULT2B1, NRXN2, LDB2, CXCL16, H4C2, CRLF1, POU2F2, TGFB2, ZNF362, NLRP4, TEX101, MFNG, SECTM1, SLC9A2, MAT1A, TBC1D3B,
COL6A1, C12orf75, ATP6V1E2, RNFT2, KCNG1, SDK2, VASH1, PPP2R2C, ADA2, NRP1, CYTH4, SEC14L5, SPMAP2, IL33R, PLEK, PLA2G4A, HOXC13, WDFY4, IQCN, PDE6A, GPR84, RDH12, HMCN1, KCNH1, GRIP2,
GPR174, CACNA2D4, TCF7L1, TTN, AFAP1L1, SLC2A6, NPHS1, KLK4, SCARA5, CNTNAP2, SLC26A9, ISX, LOC100128398, FAM187B, NEUROG2, TSPAN10, DNAH2, S1PR3, SAMD11, SLC38A3, S100A2, KIAA1671, FOXD4L5, UGT2B11, LOC440700,
SUGT1P3, CGREF1, CSF3R, VSIG10, IFITM4P, CAMKV, CNFN, PRAP1, SLC26A1, LRP11, OPRL1, GLDN, RIPK3, ADPRHL1, ABHD15, OSCP1, SLC29A4, MAP1LC3A, AFP, LIPA, PARP10, ADAM32, MUSTN1, NFASC, EMBP1,
VENTX, IL6R, DSCR9, CATSPERB, DSC3, GJA1, SPATA8, C2orf72, GLRA3, NCR1, FRMD6, SEPTIN4, ROCK1P1, TRANK1, CASKIN1, H2BC3, TRIM15, TMEM132A, FAM131C, SPACDR, GPC1, SLC22A17, STIMATE-MUSTN1, JOSD2, VCX3A
